Gene list: SA-434027
Species: Homo sapiens
Database: Enrichr library LINCS L1000 Chem Pert Consensus Sigs
Set type: genes differentially expressed after treatment with a drug or compound
Resource: https://maayanlab.cloud/sigcom-lincs/#/Download

Up-regulated or higher (247):
ABCA8 ABCC4 ACSL1 ACSM3 ADH1C AHSP ALCAM ALOX5 ANO1 ARG1 ARHGDIB ARMCX2 ATF5 ATP2A3 BANK1 BCAT2 BHMT BIRC3 BTG2 C4BPA CACNA1A CCL19 CCN3 CCND3 CCR7
CD200 CD36 CD40 CDC20 CDCA4 CDH6 CDHR1 CDK4 CDS1 CENPU COL14A1 COL4A3 COMT CP CPOX CREB3L1 CRELD2 CRIP1 CRISP3 CSF2RB CST1 CTSZ CUEDC2 CXCL14 CYP27B1
DEPTOR DNAJB6 DNMT1 DTL EHHADH EIF1AY EIF2AK1 ELF5 ENOPH1 EPS8 ERBB4 ESR1 EXPH5 F2R FABP4 FAM114A1 FAM120A FAM149A FAM171A1 FARP1 FASTKD5 FBP1 FEN1 FGFR2 FLG
FMO3 FOLR1 FPGS GALNT6 GALNT7 GDF15 GRB14 GRIA2 HAMP HBD HLA-DOB HMG20B HMGN3 HNRNPD HNRNPM HOXB6 HOXB7 HOXC6 HOXD1 HPGD HPN HS3ST1 HSDL2 HSPA1A IFI44L
IFIT1 IGF1 IGFBP3 IKBKE IL1R1 INHBA ISG15 KCNJ15 KDELR3 KDM5D KIT LAMP5 LARP7 LDHB LEF1 LGALS3BP LGR4 LONP2 LPP LRRC15 LSS LTB LTF LXN MAD2L1
MAGED1 MAOB MARCKSL1 MATN2 MCCC2 MFAP3L MFAP5 MGLL MICAL2 MINPP1 MMP7 MS4A1 MSRB2 MSX1 MT1F MT1G MT1H MT1HL1 MT1X MT2A MX1 MX2 NFIC NFKB2 NINJ2
NME4 NME7 NNMT NPTX1 NPY1R NR4A1 NR4A2 ORAI3 PAK6 PAN2 PCYOX1 PDGFC PDGFRA PDZD8 PDZRN3 PECR PEG10 PLA2G12A PLSCR3 PMPCA POLD4 PON2 PON3 POSTN PPOX
PPP1R14B PPP2R3A PPP3CA PSMD5 PXDN PXMP2 QSOX1 RAB33A RBBP8 RFTN1 RGS1 RHOBTB3 RPIA RPS4Y1 RRS1 RUFY3 SAA4 SCGB1D2 SCGB2A1 SCGB2A2 SCNN1A SCUBE2 SEC16A SEC31A SEC63
SELENBP1 SERP1 SFRP1 SIL1 SLC27A2 SLC2A10 SLC37A4 SMARCA1 SOCS1 SORL1 SPINK5 STAP1 STIMATE SYT1 TACSTD2 TBC1D9 TCIM TESC TFF3 TFR2 TGDS TGFB1I1 THBS1 TM7SF2 TMEM131L
TNC TNFSF10 TOX3 TP53BP1 TPD52L1 TPPP3 TRIM22 TRIM8 TSPAN12 UCP2 UGCG UGT2B28 UROD USO1 USP13 VCAN VTCN1 WFDC2 YKT6 YME1L1 ZNF586 ZSCAN18

Down-regulated or lower (247):
KRT13, GPX2, REG1A, ARAP2, F3, EPN2, NDRG1, ALOX5AP, GABARAPL1, HLA-DQA1, PSMB9, DENND1B, CLU, MAFB, EFHD2, MN1, SIK1, CAV2, NMU, APBB2, POLR2J, DDIT3, S100A8, DMTF1, PPP1R15A,
IL32, MS4A4A, CEBPG, FGFBP1, SLC38A2, CAMSAP2, TRIB2, OLFM4, CYP26B1, GADD45A, CHAC1, INAVA, GNAI1, CXCL8, CXCL6, RBP4, ITGA5, ALDH1A2, STC1, OGT, REG3A, FAM110B, KRT19, SIX2, PRSS3,
HLA-DRB1, IL13RA2, NBL1, ASS1, CASP2, GPM6B, BEX1, SOBP, CCR1, DGKZ, INTS6, DNAJA1, EPS8L3, PTGER4, ATMIN, RARRES1, RGCC, POPDC3, GSTM3, S100A2, CLEC2B, RAB25, SDC4, PHACTR1, S100A10,
COX7B, CXCL13, SELENOP, PKM, IFRD1, KRT17, MAF, CGA, CAMK2N1, TLR4, SERPINB1, COXFA4L2, COL6A2, ACTB, CHN1, S100A11, DLD, HS3ST2, FEM1B, GPRC5A, IL1RN, CAV1, HMOX1, TRMT2B, CA9,
WSB2, MCL1, NPAS2, PTN, GZMH, KDM7A, PTHLH, COLEC12, RAB7A, NBPF10, TBX3, KRT6A, PCDH17, RAMP1, AKR1B10, GAS6, COG5, ADA, SVIL, ASAP2, COL11A1, BAALC, HOMER3, FXYD3, CPE,
PDE4D, CHST1, SCAND1, ARRB2, KLF5, NPTX2, COX6B1, HSPA6, SATB2, PCSK1, MTMR11, ABHD4, CLEC3B, TDP2, STAT5B, ITGAE, CDC42BPA, F13A1, PPL, SOX9, TSPAN7, NRP1, HMGA1, ETHE1, DMPK,
MCOLN1, COG2, GABRE, DKK1, CLDN7, TFAP2C, CSTA, ZEB2, CDH17, NRIP1, AKAP10, SLC7A11, KCNJ2, KIAA0930, S100A9, OPHN1, NRCAM, ASAP1, SPARCL1, SLC2A5, CAPZB, TPD52, SLC1A3, KRT18, IL13RA1,
EIF1, JAG1, UBE3C, NPIPB3, CCL18, MSMB, EIF2S2, LCP1, RAB15, GPI, SLC16A1, AKR1C2, PLA2G2A, HOPX, AKR1C1, LMO4, ATP5PD, ADAMTS5, IGFBP2, IL17RB, SERPINB5, ATP6V1C1, LYST, NCK2, IPO13,
CXCL3, EPHA3, CDC42, KLHL21, RUBCNL, FGR, NDUFA1, ITM2A, G3BP1, CXCL1, RNF167, TBC1D1, CFD, UPP1, HSPA8, CEACAM6, CCDC88A, PGD, GZMA, VPS28, IRS2, KLF4, MMP12, ITGB4, MRPS16,
SAT1, SERPINB2, GLUL, ADM, PROM1, CADM1, OPN3, S100P, STX1A, CLCA1, CERS6, HEPH, SPRR3, CDC42EP4, PGF, PI3, TSPAN6, GJA1, CHPT1, JAK2, MXRA7, LGALS4
